GSE145311 0 V 2 GLUTATHIONE MOUSE
Mus musculus, Enrichr library RummaGEO DrugPerturbations 2025

Study: GSE145311
Set type: genes differentially expressed after treatment with a drug or compound
Resource: https://rummageo.com/

Up-regulated or higher (1722):
Mrpl9, Nenf, Snrpa1, Ncaph, Tmem242, Ptk2, Anapc4, Erh, Tfdp1, Gphr, Nup88, Rab6a, Atp6ap2, Gtf3c5, Haus2, Kansl3, Cnih1, Adss2, Rpl22l1, Nup93, Tnf, Aplf, Farsb, Capg, Immt,
Rpp14, Cox7b, Plk1, Lyar, Gins3, Cibar1, Wdr62, Rps27l, Eif3j1, Mrpl13, Ccdc34, Slc7a1, Ctps1, Ddx11, Bltp3a, Osgin2, Ino80c, Nup133, Mxd1, Sec23b, Tomm70a, Tmem185a, Gtf2h1, Plekhg4, Bms1,
L2hgdh, Polr2m, Mtrr, Sp7, Mrpl48, Padi2, Tubg1, Ska2, Mpi, Prkci, Rpl26, Slc7a5, Gtf2h3, Psma4, Aarsd1, Eme1, Mtbp, Manf, Sar1a, Rnf7, Nans, Cdkn2c, Snrpd2, Suv39h2, Idh2,
Extl3, Mrps17, Pmpca, Psmc2, Irf4, Mitf, Ahi1, Eif2b5, Gck, Il2ra, Asf1b, Saxo6, Slc5a8, Gnpat, Mcm6, Rras2, Ccdc14, Cisd1, Cycs, Hnrnpul1, Rtraf, Ddias, Ebna1bp2, Mrpl35, Mis18a,
Plrg1, Ndufa9, Gemin5, Bdh2, Gcfc2, Eif3f, Tpx2, Brip1, Stoml2, Rfc2, Mcm10, Tmem41b, Fam216a, Pdss1, Psmb7, Polr2g, Rpn1, Thoc3, Acvr1, Vps50, Blm, Nup107, Pop4, Utp15, Anxa5, Hspa9,
Rock2, Coa7, Larp4b, Pgp, Aqr, Nup50, Josd1, Slc25a15, Psmb4, Psmd8, Haus5, Tdg, Mrpl36, Psat1, Pars2, Gss, Kpnb1, Cnot7, Sephs2, Asdurf, Ankrd50, Emc3, Kif22, Slc7a6, Cmtm4,
Msmo1, Hax1, Rpl7, Kif18b, Prdx3, Setdb1, Arl5b, Cbfa2t2, Snrpf, Ppat, Sec61a2, Cct2, Rpl7a, Tgds, Spata24, Psmd7, Cwc15, Mrpl20, Kif14, Mcm3, Hnrnpab, Cdc26, Hspe1, Ddx52, Hnrnpl,
Pdcd5, Rfc3, Utp11, Cdk2ap1, Zcrb1, Slc35a1, Tsn, Zgrf1, Txnl1, Dnajc21, Cks2, Srsf3, Nsmce4a, Nvl, Hmbs, Mrps15, Ptrh2, Atp1a1, Slc35a3, Ddx1, Zbtb32, Pafah1b2, Sec61g, Slc31a1, Nphp1,
Rtel1, Metap2, Nars1, Ywhae, Ulbp1, Dsn1, Tnfrsf11b, Eif5a, Dhdds, Cit, Psmc6, Ccn3, Adat2, Gars1, Atp5mc3, Suv39h1, Senp3, Pde3b, Srek1ip1, Jun, Faap24, Prep, Map9, Ero1a, Coq3, Smarca5,
Arhgef9, Ndc1, Agap1, P4hb, Mybl1, Pgk1, Npepps, Fignl1, Fbln1, Lin7c, Bnip1, Cpne3, Pfdn1, Fbxo2, Wdr3, Prpf40a, Anp32e, Ift57, Tpi1, Cdca2, Dkc1, Eif4h, Phlpp2, Prpf4, Sumo1,
Ints14, Cbx1, Ppil3, Saal1, Pcyox1, Sucla2, Ipo7, Nop10, Sclt1, Stk39, Cmtr2, Ca8, Spdl1, Ubap2, Ptpn1, Atf1, Axl, Kifap3, Cep76, Rrs1, Gnb1, Snx5, Ska3, Lbhd1, Cenpu,
Cep55, Ipmk, Jpt2, Mpzl1, Shmt1, Ccne2, Cdv3, Orc2, MORC2, Polr3d, Slc9a6, Utp4, Plp2, Noc4l, Rgs12, Lmnb1, Mrpl10, Calca, Ppp2r2d, Trpt1, Atp5f1c, Hdac1, Bccip, Bach2, Opa1,
Nup155, Tfrc, Nek1, Msantd3, Impdh2, Palb2, Tmem97, Lrrc49, Slc36a2, Rnf20, Stk35, Scarb1, Kif2c, Ddx21, Coq5, Memo1, Tpm3, Stn1, B4galt1, Slc25a5, Ubr5, Cct4, Hnrnpll, Zmat2, Zbtb21,
Ssr3, Gja1, Polr1d, Birc5, Topbp1, Etaa1, Slc25a4, Rgs16, Dlgap5, Gle1, Pum3, Cct8, Ndufa10, Aqp3, Tubb4a, Sdhd, Ap1ar, Slc1a4, Pimreg, Cstb, Cep78, Plaa, Rbm34, Erp44, Cdc27,
Hmgb2, Dbi, Sf3a1, Ctnna1, Calu, Zswim7, Smpd4, Trim37, Chaf1a, Lrrc42, Rad54l2, Fosl2, Uqcrb, Lig1, Eif4enif1, Ube2s, Pde7a, Parp1, Nop14, Pole, Cinp, Mcph1, Rab18, Utp6, Atp5pd,
Arln, Kntc1, Zfp639, Aars1, Tedc1, Mki67, Phf19, Lrit3, Sdha, Otud6b, Gtf3a, Zw10, Taf1d, Nolc1, Timcc, Eda2r, Gtf3c3, Mrpl42, Gemin6, Smyd4, Thrap3, Ckap5, Psmd6, Pde6d, Isy1,
C1d, Etfa, Ddx3x, Nop9, Hemk1, Cox7a2, Lrrc28, Rnf8, Eri1, Fam98a, Eef1e1, Aurkb, Rev1, Rassf8, Psmb2, Carhsp1, Vkorc1l1, Ppih, Rwdd4a, Eif3a, Sanbr, Mpc1, Dtl, Cmc2, Abcf2,
Grsf1, Knl1, Coro1c, Hrob, Cenpe, Ndufc1, Eloc, Ankle1, Pspc1, Strap, Denr, Bivm, Skic3, Eif3b, Atp6v1a, Dpagt1, Sem1, Slc38a1, Bard1, Nbn, Mapkapk3, Cbx5, Cby1, Rsl1d1, Aunip,
Cwf19l1, Dnase1l1, Ezh2, Ticrr, Dclre1a, Ercc6l, Thy1, Slc36a4, Hells, Srsf1, Sub1, Lif, Fastkd2, Trmt11, Rpl10, H2ax, Cmpk1, Tubb4b, Wdr75, Zdhhc3, Mrps5, Psmc3, Cops5, Ola1, Eif4a1,
Pex11b, Poldip2, Pigg, Nxt1, Rad51, Xrcc2, Wdr55, Bag1, Rnft1, Snd1, Rad17, Wdr90, Emc4, Tars1, Tpd52, Pmepa1, Mapre1, Mrps14, Cfap44, Prpf31, Eif4e, Ahcy, Fundc2, Pex19, Ugdh, Bex3,
Coq10b, Fbxo30, Snf8, Esf1, Atxn10, Slc16a3, Ccdc127, Ppfibp1, Btg3, Dtwd1, Nup43, Tgfbrap1, Ncs1, Slirp, Ostn, Lsm2, Ybx1, Kif18a, Nemp1, Lsm12, Zfp422, Ilf3, Thyn1, Ska1, Pidd1,
Ppil1, Tmem183a, Tmem167, Vma12, Phax, Rdx, Lpgat1, Dhrs13, Rab1a, Prdx4, Glrx3, Rpa1, Slc25a17, Elp4, Nono, Glyr1, Mettl9, Ttk, Larp7, Gtse1, Zmynd19, U2af1, Ptma, Dnajc19, Nr4a3,
Mapk1ip1l, Psmd14, Slc16a1, Stau2, Akip1, Sdhb, Map2k3, Cdc25a, Arpp19, Tbc1d19, Tmem107, Sae1, Fhl2, Mrpl16, Hnrnpa0, Golt1b, Selenof, Pex3, Sf3b2, Usp39, Slc33a1, Gtf2f2, Ndufaf6, Erg28, Nudcd2,
Rtn4, Plagl2, Nup160, Tmem39a, Cct5, Lsm8, Pggt1b, Slc71a2, Anapc5, Ptcd2, Psmd11, Emd, Cgas, Troap, Mtx2, Zfp518b, Cd2bp2, Epb41l2, Sord, Mapkbp1, Pdxdc1, Hmgcs1, Hook1, Notch2, Dglucy,
Pkn3, Acp1, Rsl24d1, Cish, Ykt6, Mrps22, Lrr1, Ptp4a1, Ift122, Ptpmt1, Cnih4, Shq1, Eif5, Higd1a, Efl1, Rab11fip4, Supt16, Rpf2, Nap1l1, Ssrp1, Zfp667, Cse1l, Amz1, Hmgb3, Eif3l,
Uqcrfs1, Clasp1, Rpl4, Fbxo34, Lrrc58, Dbt, Ndufc2, Urb2, Ppm1g, Mgst3, Wbp11, Mix23, Ctsc, Commd1, Wdpcp, Hprt1, Racgap1, Rbm17, Cct6a, Ccdc63, Ndufa5, Mmgt1, Nek4, Nus1, Dnajc2,
Cars1, Fam185a, Aifm1, Nploc4, Kmt5a, Cnot9, Arhgap33, Trip13, Ipo9, Rrm1, Rnaseh2b, Smyd2, Recql4, Apaf1, Mrpl27, Tnpo3, Mfsd2a, Ext1, Mars1, Pgam5, Pebp1, Rtca, Tfdp2, Prc1, Dtymk,
Pi4k2b, Hint1, Pwp1, Haus6, Pam16, Ndufv2, Tyms, Selenoh, Cyp51, Psmd2, Zwint, Bcat1, Nsun2, Pdzd11, Gatad1, Dlst, Ccdc191, Chchd4, Rars2, Ubap2l, Naa40, Blzf1, Cul1, Lrp5, Asf1a,
Wbp4, Mrpl49, Gar1, Pelp1, Fancd2, Spc24, Mad1l1, Aaas, Tead1, Ckap2, Noa1, Tlr2, Ccr8, Usp14, Wdr36, Hus1, Dnajc10, Prpf38a, Heatr3, Api5, Nt5dc2, Ttf2, Gspt1, Ppwd1, Smarcad1,
Mcm7, Ak2, Arl1, Oat, Naa15, Zc3h14, Stx12, Dnajc9, Rnf180, Polr3g, Cct7, Nme4, Cwc27, Haus7, Psmc3ip, Champ1, Tdp2, Slc30a4, Gmps, Ddx28, Elp3, Thumpd1, Prrg4, Rpl22, Tlnrd1,
Rdh11, Tmem256, Acbd6, Rpl23a, Fdft1, Polq, Eif2s2, Gins1, Nup54, Aco1, Fancb, Rep15, Kpna2, Chtf18, Gtf2h5, Etfdh, Nde1, Rpa3, Rprd1b, Dcaf1, Mrpl1, Atp6v1c1, Sugt1, Rad21, Ppp2r1b,
Ptgfrn, Tm9sf1, Wdr35, Tent2, Idh3a, Rrp8, Cpd, Mbtps2, Cops3, Fgf2, Ndufb9, Fabp5, Thnsl1, Bcap29, Tsr1, Spc25, Hacd2, Mrpl17, Nek6, Mipol1, Mrpl18, Chek1, Cox6c, EIF2S3, Lsm3,
Hmgn1, Ifrd1, Nuf2, Ppm1d, Hirip3, Lgalsl, Nip7, Ftsj3, Xpot, Rpl14, Itpripl1, Ybx3, Hexim1, Canx, Acaca, Cfap54, Coxfa4, Etf1, Ints10, Gtpbp4, Hira, Selenoi, Aimp1, Ube2e2, Irf8,
Atp5pf, Lrrc59, Alcam, CKMT1B, Paip1, Zfp473, Lurap1, Snrpb2, Bub1, Slc43a3, Cstf3, Mycbp, Pacsin2, Cenph, Polh, Ttc21b, Tk1, Hnrnpc, H2az1, Cenpn, Uba3, Pcdhgc4, Rabggtb, Adk, Iars1,
Crabp2, Tex15, Clasp2, Naa50, Ccdc50, Lin54, Nmt1, Lzic, Arhgap11a, Baz1b, Cwc22, Slc35e1, Aspm, Pdcd6, Fbxo5, Atl3, Hspd1, Pdhb, Mrpl45, Exosc2, Cdc20, Katnbl1, Orc1, Kxd1, Hnrnpa1,
Ints4, Agk, Lman1, Nmd3, Esco2, Apip, Spata32, Dennd2c, Ppp2r3a, Sod1, Hjurp, Actg1, Kif3b, Map2k4, Nup205, Dlat, Eif3h, Ehd4, Magohb, Btf3l4, Traf6, Pdcl, Cdca8, Cdc45, Zdhhc13,
Rcc1, Ttl, Nsf, Nop56, Cdca3, G3bp1, Ccne1, Hspa14, Trappc4, Pop5, Vps35, Golga7, Naca, Psma2, Rrp1, Utp3, Dyrk3, Emc7, Pierce1, Uba1, Uba2, Hat1, Nup35, Cenpl, Ssr1, Nsmce2,
Hsd17b7, Hk2, Ciao2a, Parpbp, Rrp15, Gphn, Gen1, Helq, E2f3, Ncapd2, Nup98, Vbp1, Best2, Fkbp1a, Isg20l2, Dut, Psmb1, Trim27, Ccng1, Glo1, Psma5, Ppp2r5d, Hdgf, Hsd17b12, Abcd3,
Set, Rpp30, Rad18, Knop1, Nom1, Spag5, Mnd1, KIF4A, E2f1, Prdx1, Diaph3, Snx6, Srprb, Ppa1, Rer1, Rab7, Smo, Rpl3, Rad54b, Adsl, Ei24, Zfp410, Taf2, Klhdc10, Ruvbl1,
Incenp, Lancl2, Sestd1, Pask, Zscan12, Nasp, Pfas, Ift25, Alas1, Dph6, Mrpl51, Rnf149, Fam241a, Riok2, Cdca7, Ik, Gpr68, Anln, Srek1, Phgdh, Pigf, E2f7, Phf10, Pbk, Kif15,
Psmd1, Nol7, Tuba1c, Efcab11, Trappc3, Mrps27, Jade3, Slf1, Cyb5b, Odr4, Srsf4, Nup188, Vwa1, Lactb2, Rrm2, Cops2, Eif3e, Tnfrsf10b, Nkrf, Ube2m, Pfdn4, Ndufb1, Adh5, Rrp1b, Hars1,
Cadm4, Dusp22, Ccnb2, Drg1, Exosc7, Ckap2l, Med9, Mgme1, Cd40lg, Eml4, Rab8b, Sde2, Cdk1, Rad23b, Rpl21, Shcbp1, Ppp3r1, Top1, Dnal1, Polr1g, Pno1, Riox2, Cenpk, Apool, Ddb1,
Stard3nl, Gabarapl1, Pcbp2, Thoc7, Mrpl3, Chchd1, Elp2, Vcp, Tcerg1, Ecd, Slc29a1, Kars1, Nedd8, Mak16, Ccna2, Zbtb18, Eif2b1, Fn3krp, Rnf115, Osbpl2, Cep83, Ube2q2, Setd3, Khsrp, Adarb1,
Nudt1, Acad11, Oxct1, Elof1, Eprs1, Dbf4, Vdac2, Ddx10, Cks1b, Srp72, Rbbp4, Rpl6, Fam91a1, Timeless, Nsrp1, Yars1, Yars2, Odc1, Snx25, Zcchc8, Pa2g4, Tfg, Prorp, Eif4g1, Eftud2,
Vdac3, Ipo11, Nxph4, Tmed2, Gnptab, Srl, Rpusd2, Ccdc43, Cmss1, Mmadhc, Mettl15, Rbis, Chlsn, Psmc1, Skp2, Naa25, Tcea1, Ints8, Prdx5, Slc39a6, Ndufaf7, Ddx27, Rars1, Lage3, Acsl5,
Cog6, Iyd, Insig1, Rps25, Pros1, Fam162a, Mcm2, St6galnac4, Ccr7, Snrpe, Arhgap19, Exosc3, Cul4a, Cep43, Pold2, Ppp2ca, Snrnp40, Uck2, E2f8, Atp5po, Fam24a, Cox5a, Serbp1, Ube2c, Dmac1,
Aldh9a1, Hyls1, Rnf10, Klhl5, Gclm, Cdc123, Rragc, Mrpl47, Rida, Eif2s1, Ppm1f, Gart, Mdh1, Fam72a, Ube2t, Gtf2e2, Rpl36a, Rpl36al, Ppie, Mex3c, Slc25a13, Zkscan17, Eny2, Bend4, Pdgfb, Tceal9,
Ufc1, Nucb2, Got2, Ube2j2, Smarcc1, Polk, Tent4a, Nsa2, Espl1, Nt5c2, Vmo1, Atad5, Hivep3, Fbxo42, Snu13, Gtf3c4, Itpa, Dnaaf4, Ints2, Gmppb, Hmgb1, Nup62, Slc25a3, Acot9, Oip5, C1qbp,
Hectd2, Kdm1a, Gtpbp10, Sfxn1, Ccnf, Tacc3, Gabpb1, Mad2l1, Kif20a, Lrpprc, Tcf19, Bri3bp, Pgam1, Maged2, Net1, Naa20, Plk4, Top2a, Ahctf1, Smim3, Cebpzos, Morf4l2, Sqle, Bub3, Ubash3b,
Ndufb6, Cpne1, Pitpnb, Brca1, Fbxo45, Socs7, Sumo2, Pals2, Mrps10, Hbegf, Orc6, Bora, Hmgcr, Slc39a14, Atp5f1b, Nkap, Dhfr, Cdca4, Snrpd1, Mphosph10, Eif1ax, Phf6, Brix1, Cers5, Chek2,
Snx16, Aco2, Rrn3, Cdt1, Psmd13, Ddx19b, Gmnn, Noazfp, Nup37, Sinhcaf, Fbxo48, Mettl13, Arfgef3, Poc1a, Tbca, Rnf26, Asns, Dnaja3, Stt3a, Fen1, Utp18, Gemin2, Pus7, Alyref, E2f2,
Mrps7, Wdr76, Pole3, Sarnp, Rangrf, Sms, Uhrf1, Calhm2, Tex30, Hnrnpa2b1, Wdr43, Ano3, Tada2a, Pcna, Ppfia1, Dnaaf10, Ncapg, Kif23, Leo1, Tecpr2, Egln1, Stxbp6, Anp32b, Tcp1, Odf2,
Bud31, Trmt5, Hdlbp, Gpd2, Pmpcb, Snrpg, Ddx20, Nme7, Frrs1, Txndc9, Agpat5, Ppia, Mta1, Tomm5, Slc25a16, Hmmr, Slc9b2, Vdac1, Smc2, Ncbp1, Cfap20, Dars2, Prkar2a, Kpna3, Wdr59,
Pabpc4, Dhrs9, Chsy1, Cdk8, Pigq, Hmgn5, Ung, Fanca, Wdhd1, Atp5pb, Anapc1, Foxk2, Pop1, Micos10, ZNG1A, Pola2, Extl2, SGO2, Lrrc40, Uchl5, Ippk, Bag4, Zwilch, Siva1, Ssb,
Txn1, Echdc1, Stmn1, Tfam, Ccnb1, Ibtk, Mtmr2, Atp10a, Cenpc1, Rbmx2, Dpy30, Rnmt, Cand1, Prim2, Sephs1, Igfbp4, Qsox2, Tti1, Mrps30, Coq2, Psmg1, Rpl31, Tm2d2, Ube2e3, Nucks1,
Pin4, Kctd9, Xkr5, Ect2, Rpsa, Lsm6, Ncbp2, Bzw1, Cenpi, Oxnad1, Cdc6, Psmg2, Chchd3, Ptpn3, Eif2b3, Anapc15, Seh1l, Polr2b, Rhno1, Eif2a, Traip, Mybl2, Skic8, Nfat5, Trappc13,
Zdhhc6, Eef1b2, Tipin, Taf5, Cip2a, Esd, Usp49, Rbbp8, Bbs5, Ilf2, Ncapg2, Rfwd3, Pla2g12a, Nek2, Phf5a, Sapcd2, Dstn, Nmnat1, Ndufb5, Rbbp7, Gnl3, Lamtor5, Fam20a, Ndufa12, Trmt6,
Mtch2, Fam98b, Epb41, Sack1d, Qdpr, Qser1, Tpst1, Tmx2, Clns1a, Cetn3, Septin11, Pdk3, Pbdc1, Txnrd1, Carnmt1, Zfp318, Ctc1, Mthfd2, Nusap1, Dbr1, Ppp5c, Csnk2a2, Mettl16, Nop58, Obi1,
Exoc5, Trim45, Zfp106, Nsl1, Exosc9, Kif20b, Klhl2, Ndc80, Snrnp27, Mcm5, Dld, Rnf168, Ak1, Atp5f1a, Cfap298, Cops6, Dynll2, Lap3, Mthfd1, Cenpq, Rps24, Snrpd3, Ipo5, Ndufs2, Lin9,
Gfm1, Nifk, Tstd2, Mrpl11, Map3k7, Xrcc6, Rfc5, Thg1l, Nup85, Prmt5, Cbx2, Larp1, Polr2k, Acsl4, Hoxd3, Rnps1, Tmem237, Las1l, Sf3a3, Srrm1, Cul2, Nelfe, Aurka, Pde12, Klhl12,
Slc44a1, Paxip1, Pus10, Larp4, Hnrnpk, Nxn, Slc9a5, Rps2, Timm8b, Cfdp1, Rps23, Mrps18b, Washc5, Bloc1s2, G6pdx, Iqgap3, Tagln2, Tuba1b, Cpne2, Lsm5, Exo1, Uqcrh, Umps, Ebp, Blmh,
Rad54l, Prim1, Dis3, Tgfbr3, Vim, Dnph1, Melk, Arhgap21, Pold3, Atp2a2, Tspan31, Fut7, Mast2, Rfc1, Dhx9, Pphln1, Zfp367, Rbm8a, Rbpj, Ndufaf1, Prpf3, Rad51ap1, Thap12, Clspn, Cops4,
Cox6b1, Dnmt3b, Myc, Optn, Srd5a1, Ttc7b, Btf3, Cep152, Mrps18c, Edc3, Nsd2, Haus4, Septin2, Rps3a1, Wdr5, Prkar1a, Ppp1r8, Tnip2, Ptcd3, Cpsf2, Niban2, Gtf2ird1, Plod2, Dna2, Ccdc181,
Eef1a1, Bub1b, Tns1, Abce1, Hdac3, Emc1, Mxd3, Dnmt1, Zranb2, Knstrn, Srp9, Kif11, Ghitm, Tbc1d31, Utp14a, Usp1, Ncaph2, Pdap1, Tomm20, Crls1, Smu1, Cs, Ranbp1, Adam9, Fbxo3,
Idi1, Rpl24, Nfyb, Zmat3, Cox16, Npm1, Cdk4, Dusp4, Topors, Gtf2e1, Cdc16, Lrrc8b, Fdps, Cenpa, Pkmyt1, Rhot1, Foxm1, Prps1, Uap1, Gls2, Rpl27a, Serpinb2, Rxylt1, Dctd, Rufy3,
Ccp110, Mrpl40, Eif3m, Ssr4, Gas2l3, Nup42, Dync2i1, Ctr9, Tomm22, Chmp5, Stt3b, Eef1g, Psme3, Spart, Zdhhc5, Rwdd1, Alg13, Actl6a, Rpa2, Prnp, Ndufaf2, Ccdc25, Gnl2, Sass6, Rps4x,
Nol11, Nucleolin, Uqcrc2, Mastl, Map3k20, Zc3h15, Hdac2, Mis18bp1, Acadl, Baz1a, fh, Ldha, Ltv1, Kpna6, Vma22, Atp6v1b2, Med22, Gyg1, Mrpl15, Prelid3b, Cenpf, Mrto4, Myef2, Nedd1, St3gal4,
Zfp365, Rpl9, Pitrm1, Mrps31, Gpsm2, Ssx2ip, Qars1, Aasdhppt, Mtfr1, Acot13, Fbxw11, Ppp2cb, Cenpm, Psmd12, Eif4b, Stard4, Pabpc1, Phb1, Psma1, Tmem67, Rtcb, Marchf5, Ppid, Alg8, Cdca5,
Rmdn3, Ythdf2, Npas2, Eif2ak4, Fasn, Timm17a, Wdr12, Nicn1, Afg3l2, Gstcd, Cdca7l, Eif5b, Arcn1, Cdk2, Prelid1, Nudt5

Down-regulated or lower (713):
Rnf123, Ormdl3, Ppm1l, Plekhg2, Alx1, Rbm24, ZNF7, Palm3, Tdrd9, Sqstm1, Ctso, Wdr45, Slc9a8, Irf7, Ezh1, Ttc5, Ntn1, Ehf, Fam149b, Zbtb37, Ppm1b, Tmem131l, Celsr1, Tmem63c, Flad1,
Coro2a, Kmt5b, Rasal3, Mark2, Tasor, Sparcl1, Vamp5, Il6st, Ets1, Pde1b, Ripor2, Resf1, Cdk2ap2, Khnyn, Dpep1, Bcl6, Cyth4, Rab37, Il17re, Slc16a5, Rab39a, Xdh, Tnfrsf14, Znrf1, Hbp1,
Spop, Dock8, Gga3, Osbpl7, Slc40a1, Utrn, ZNF644, Clstn1, Cd1d1, Sema4b, Arrb1, Ralgps1, Fam32a, Pik3r3, Pnpla7, Tspan32, Zfp821, Slc52a3, Popdc3, Nrp1, Ccr9, Ccr10, Pkd1, Herc4, Zdhhc15, Arhgap4,
Crebl2, Mapk8ip3, Dnajc7, Adgre5, Adgrv1, Spns3, Napg, Mef2d, Tafa5, Myo1f, Tapbp, Lbh, Rab19, Gimap4, Il17rb, Abhd2, Srgn, Rassf6, Il9r, Serpinb7, Grik5, Irf1, Zfp652, Zgpat, Cnn2,
Rigi, Brwd1, Smpdl3a, Isg20, Zcchc7, Nod1, Sike1, Dop1b, Rinl, Atp2a3, Btg2, Vamp2, Ccdc93, Gmip, Il17ra, Slc25a45, Bmp7, Cyb561d1, Gabbr1, Ggps1, Mx1, Cyp4v3, Ccdc125, Sash3, Fbxl12,
Pde6b, Slc25a53, Slc2a3, Cbx7, Cd84, Ky, Klf3, Klhl3, Dqx1, Map3k19, Tmem154, Sesn1, Neb, Stk4, Hdac9, Mrtfb, Retreg3, St6gal1, Ero1b, Tgfb1i1, Nsmaf, Ntn4, Matk, Arhgef4, Insm1,
Syk, Zscan2, Map1lc3b, Dock10, Lmbrd1, Paqr9, Lpin2, Dock9, Rab33b, Hpgd, Iqsec1, Asb13, Atp6v0d2, Idnk, Pkn1, Nedd9, Cimip5, Tmem121b, Pcdha6, Foxp3, Rere, Arhgap30, Mmp7, Kmt2a, Itgb3,
Map4k2, Hsh2d, Tmem268, Itm2c, Son, Camk2a, Sidt1, Micall1, Hcst, Lpar2, Lysmd2, Fcrl5, Arid1a, Gpr174, Akap8l, Rapgef1, Tmem229b, Ncoa3, Reps1, Mast3, Leprotl1, Tmem276, Pacsin1, Ptk2b, Rtp4,
Gprasp2, Shisa5, Il15ra, Tacc1, Rasgef1a, Tram2, Dzip1, Pbxip1, Ift80, Arpp21, Sertad2, Ogt, Cd7, Zbtb24, Dapp1, Inpp5f, Epcam, Fli1, Kif19a, Tom1l2, Mkrn1, Faah, Dnajc5, Irak4, Glmp,
Hrh2, Rundc3a, Wdfy2, Raf1, Oprd1, Mknk1, Ccm2, Dhx58, Calcoco1, Fam107b, Jmy, Pnrc2, Gh, Klk15, Pcnx1, Fgd3, Ist1, Actg2, Pvrig, Tbc1d22b, Man2b1, Mapk12, Setd1b, Itgad, Rbm4,
Abcc3, ZNF646, Carns1, Irf9, Wdr13, Kmt2d, Zkscan7, Hnf1b, Tdrd7, Syf2, Rnf213, Aoc2, Nrp2, Kcna6, Crebrf, Myo1e, Nmi, Cd300lf, Fhip2b, Kansl1, Slc16a9, Itgb8, Tmem64, Coq8a, Tug1, Akap8,
Ypel3, Bicd1, Cd27, Pear1, Pglyrp1, Zfp36, Agrn, Eps8l3, Arhgap26, Cdc42ep3, Chic1, Esyt2, Cd247, Ankrd55, Acap1, Col4a1, Coro2b, Ifnar1, Dennd6b, Snx33, Mapk11, Clk4, Txlnb, Ifnar2, Frmd6,
Steap4, B4galnt4, Slc2a13, Sft2d1, Atxn7, Clu, Anxa6, Lats2, Angel1, Gba2, Elf4, Atf7ip, Pgap6, Fam193b, Phlpp1, Laptm4a, Rxrb, Sele, Gabrr2, Il27ra, Mcl1, Plxnc1, Scml4, Parp11, Ppp1r9b,
Spink8, Apbb3, P2ry12, Mctp1, Arid3b, Lcor, Ssh1, Map4k3, Hp, Gclc, Ly9, Parp4, Bloc1s1, Filip1l, Pfkfb2, Mylip, Chd3, Pla2g7, Lrp3, Kif21a, S1pr1, Arrdc4, Hsdl1, Ubac2, Med13l,
Gns, Pstpip1, Shfl, Epsti1, Cr1l, Dlgap4, Tacstd2, Zfp263, Ube2l6, Ptger1, Mims2, Spock2, Alox8, Heca, Hectd4, Ptgdr2, Tcn2, Nudt16, Was, Ager, Slc45a4, Zscan26, Dcun1d4, Amn1, Susd2,
Csf1r, Zfp579, Lmbr1l, Cep112, Adrb2, Slc12a6, Myadm, Pde4b, Anxa11, Rdh5, Psen2, Mau2, Ldb1, Gsdmd, Helz2, Sytl2, Evx2, Rps6ka5, Barx2, Brwd3, Vezf1, Sla2, Majin, C1qb, Foxj2,
N4bp2l1, Phf1, LOC124904660, Dock2, Rin3, Sh3pxd2a, HLA-DOB, Ap3d1, Matn2, Nfrkb, Acox3, Trerf1, Zbtb4, Nbr1, Mapk8ip1, Or2h2, Dlg5, Tnrc6b, Pigv, Mrc1, IFI27L2, Col3a1, Frmd4b, Zan, Cc2d2b,
Dcp1b, Tigit, Greb1, Cog2, Mrtfa, Gps2, Wdr81, Trim56, Sharpin, Samd9l, Pnrc1, Tor4a, Cacnb4, Rasgrp2, Nrbp2, Chd6, Rnf167, Tmem80, Inpp1, Fryl, Map3k3, Muc3a, Tmem191, Slc8a1, Kdm2a,
Ppp1r13b, Rsrp1, Ildr1, Myo3b, Marco, Unc5cl, Wbp1l, Endov, Pnisr, Uba7, Itpr2, Galnt4, Klhl24, Smim1, Tnrc6a, Mettl17, Pon2, Trim21, Dclre1c, Rfx1, Ptpre, Adamts10, Rapgef2, Lrrc61, Il16,
Slc14a1, Osbpl5, Sfpq, Ccrl2, Dnajc4, S1pr4, Mbd1, Ikbkb, Cd200r1, Cd48, Maf1, Zbtb16, Catsperd, Dtx1, Krabd3, Lrrc32, Wipf1, Ralgps2, Hdhd5, Ppp1r12a, Cmpk2, Trp53i11, Irak3, Edn3, Cfp,
Jakmip2, Mrpl24, Dennd2d, Pglyrp2, Pts, Rassf2, Elf1, Phka1, Sgms1, Itga4, Kcna2, Jrkl, Slc6a7, Ccndbp1, Col24a1, Myl4, Cacnb1, Tbc1d2b, Etv3, Ttc28, Cd244a, Stat4, Borcs8, Ly6e, Chrm3,
Rsph14, Sf3b1, Wls, Ksr2, Traf3ip3, Pnma8c, Alkbh6, Ryr2, Rbm12b1, Acot11, Cers4, Bicral, Arid4a, Ephx1, Fam117a, Rbl2, Rgs14, C1qa, Col23a1, Trim26, Il10ra, Ccdc88c, Lax1, Prkcz, Fbxo25,
Xaf1, Mob3c, Sema3d, Otud1, Rnf122, Rac2, Vps11, Itga9, Irf3, ZNF169, Ehd3, Wasl, Ptpn13, Baz2a, Snx29, P2rx7, Msl2, Mrgpre, Axin2, Ccl5, Npy, Tyk2, B3gat2, Cdkn1b, ZNF236,
Nbeal2, Zcchc18, Hsd17b11, Kctd12, Zfhx2, C1qc, Chkb, Afap1, Gimap8, Cdhr1, Rhoh, Ocel1, Tln1, Sh3bgrl2, Armc7, Rsbn1l, Patj, Il17rc, Dedd2, Slc22a23, Gimap1, Nav2, Cd207, Onecut1, Clk1,
Scart1, Sh3kbp1, Mxd4, Vps28, Cep63, Mgat4b, Mycbp2, Kif21b, Ulk3, Rnf146, Ctsa, Plekhn1, Dennd1c, Syne4, Syt11, Myo1h, Ppp3ca, Plcb4, Pan3, Chdh, Evl, Fam98c, Irf2, Peli1, Pcsk7,
Fyb1, Gtpbp2, Spns1, Lime1, S100a6, Tmem63a, Dtx4, Tnfrsf8, ZNF831, St3gal6, Rhobtb2, Man1c1, Plcl1, Acss2, Zbtb38, Stk10, Vsig10, Pbx1, Entrep3, Vps13d, Pcif1, Zp1, Zer1, Chmp1b, Tprg1l,
Map6, Fyco1, Jak1, LOC728392, APOBEC3H, Plekhm1, Igf1r, B2m, Paxx, Tubb4a, Pbx2, Elf2, Ppp6r2, Dcaf11, Mmp25, Pstpip2, Pigm, Sbf1, Mon1b, Fhdc1, Zfp608, AU040320, Sppl3, Cdc42se2, Pcmtd1,
Fcmr, Noxa1, Cysltr2, Itm2b, Nr3c2, Myo18b, Ip6k1, Tk2, Chd2, Adam8, Sh2d2a, Itpkb, Pcmtd2, Prkab1, Rnf111, S1pr2, Pan2, Bnip3l, Ankrd11, Clk2, Slc22a16, Arhgap25, Adar, Sox13, Klhl14,
Apeh, Tcp11l2, Rbm5, Slc26a11, Unc5a, Ctss, Foxo4, Edaradd, Gjb6, Spen, Arhgef18
